Psap hypomorphic prosaposin deficiency mouse GSE8307 sample 2512
Mus musculus, Enrichr library Gene Perturbations from GEO

Study: GSE8307
Set type: genes differentially expressed after knockdown, knockout, mutation or overexpression of the named gene
Resource: http://www.ncbi.nlm.nih.gov/geo/

Up-regulated or higher (259):
Tecr, Psmc4, Rpl21, Morf4l1, Rpl27a, Fau, Ctxn1, Strn4, Rpl3, Eef1b2, Atp5mk, Npc2, Rps27a, Pcdhb9, H2ac23, Eif3g, Rps28, Smdt1, Syn1, Srebf1, Rpl35, P4hb, Rps15, Mt3, Eef1a1,
Actg1, Selenop, Zfp385a, Rab6a, Eif3f, Rpl5, Mpc1, Ifitm3, Gm6402, Atp5me, Rpl39, H3f5, Clip3, Rpl7a, LOC100503721, C1qb, Ndufa11, Ndufb8, Rpl14, Rps20, Rbp1, Cyba, C4b, Rpl13a, Pebp1,
Qdpr, Rpl17-ps10, Psmb4, Chmp1a, Selenow, Ly6a, Rps4x, S100a13, Mt1, Clta, Lamtor1, Tyrobp, Ptgds, Cyc1, Gabarap, Trf, Cd9, Rps25, Ndufb10, Eid1, Gm12191, Eif3c, Gm3893, Serpina3n, Ndufv3,
Rps10, Sqstm1, S100a1, Snap47, Serpine2, Egr1, Nnat, Taf9-ps, Lgals3, Fth1, Eif3e, Rpl19, Marcksl1, Igsf8, Pik3r4, Ank, Ap2b1, Rpl38, LOC630855, Rpl18a, Lgals3bp, Dbi, Rps27rt, Ifi27, Lxn,
Aldoa, Gstp1, Pdlim4, Hax1, Gm4076, Rpl28, Plekhb1, Gstm1, Map1lc3a, Ntsr2, Rps13, Rpl37a, Mtch1, Gm16409, Tubb3, Fkbp8, Atp6v0d1, Arhgdig, Hpcal1, Calr, Ly6h, S100a16, Pltp, Gm10269, Rhoa,
Fxyd1, Actb, Rpl22, Ftl1, Fabp5, Morf4l1-ps1, Rnaset2b, Rps29, Hexa, Eno1b, Cd68, Rasgrf1, Eif5a, Atp6v0c, Impdh2, Pqbp1, Tubb2a-ps2, Camk2n2, Gm5805, Rps26, Vgf, Cstb, Hopx, Tpt1, Grn,
Rpl31-ps12, Atp5mj, Atp1b2, Atp5f1d, Iscu, Rpl17-ps9, Mdh2, Snx3, Atp5pd, Dpysl2, Gstm5, Mag, Csnk2b, Oaz1, Ctsz, Gm3150, GM3601, Rps21, Hexb, Tmem86a, Acaa1b, Ppp2r1a, S100a6, C1qc, Cox6a1,
Arl3, Cox4i1, Podxl2, Fcer1g, Tkt, Dnajb9, Tuba1b, Wasf1, Atp1a3, Wdr82, Mrps34, C1qa, Ppp1r3c, Rps27l, Rplp2, Arl6ip5, Tubb4a, Dctn3, Naxe, Tox2, Ubc, Fasn, Rpl10a, Kdelr1, Sez6l2,
Pfn1, Vim, Chmp4b, Tomm6, Rpl10, Tmsb4x, Stxbp1, Gm6788, Calm1, Gm13430, Lgals1, Eif3i, B2m, Ctss, Actr3, Ctsd, Akr1a1, Nherf1, Tceal9, Stk25, Snhg8, 2310022B05Rik, Gnb2, Ptms, Dynlrb1,
Drap1, Rpl22l1, Rxrb, Ndufv1, Rps24, Ubl3, Klhl9, Rpl37rt, Mt2, Itih3, Cox5a, Tubb2b, Dhx30, Ndn, Rpl36, BC031181, Rpl31-ps17, Gng11, Bex1, Ccl21a, Jund, Agt, Capzb, Rhog, Tmbim6,
Snrpe, Rpl23a, Aplp1, Fgf1, Gfap, Itm2a, Ubl7, Snx17, Rhob

Down-regulated or lower (341):
Lzts3, Zfp365, Canx, Gabrb2, Igip, Pura, Sptbn2, Mobp, Aco2, Cplx2, Fads1, Gm12508, Sparcl1, BC094435, Paqr8, Arrb1, Arc, Mal, Atp2b2, Arpp19, Hipk2, Cep170b, Uqcrh, Hpca, Akap11,
Cycs, Qrich1, Nedd8, Hmgcs1, Gjb6, Creg2, Scd1, Hsbp1, Nars1, Map2, Snph, Kcnab2, Clstn2, Ranbp1, Ppp3ca, Higd1a, Ppp1r9a, Septin3, Pisd-ps3, Rph3a, Camk2n1, Ids, Psd3, Epas1, Calm3,
Syt1, 9630010G10Rik, Pitpna, Unc80, Kcnj10, Cd47, Ppp1ca, Mapk10, Rhoq, Macroh2a1, C030009O12Rik, Dennd5a, Dnaja1, Diras2, Syt7, Aplp2, Hnrnpu, Mup7, Prkar1a, Tppp, Arf3, Rgs4, Mfge8, Gnb1, Cic,
Nudc, AW046287, Hspa5, Trim37, Dync1li2, Smim13, Chchd2, Nkiras1, Thy1, Mlc1, Ndufa8, Rims1, Mrfap1, Cacnb3, Ttc3, Atp5f1b, Snhg11, Serpini1, Kcna1, Purg, Cck, Lonrf2, Abat, Rab7, Kif1a,
Stmn1, Tmem47, Slco1c1, Sgk1, Pnma8a, Ddx3x, Slc30a3, Pcp4, GM19420, Ndufa5, Shank3, Hba-a1, Sh3gl2, Klc1, Cdk16, Gabrb3, Ywhah, Kif5c, Slc2a13, LOC100048552, Ca2, Ddn, Nedd4, Nckap1, Xist,
Pfkm, Pmch, Kcnb1, Slc4a10, Psap, Pacsin1, Ppid, Rasgrp1, 9630041G16Rik, Nptx1, Mgll, Klf9, Prl, Pea15a, Zmat3, Shc3, Lrrc8b, Plpp3, Cpe, Ncdn, Pisd-ps1, Plcxd2, Hnrnpul2, Ghitm, Elp5,
Chd3, Frrs1l, Pdha1, Add1, Sptbn1, Glg1, Aldh5a1, Gad1, Spop, Glud1, Mcf2l, Epb41l1, Oaz1-ps, Gpr37l1, Slc25a4, Ndufs1, Rab3a, Enpp2, Tspoap1, Gprasp1, Rrp1, Rtn3, Got1, Gm2710, Pkp4,
Hnrnph1, Lrrc58, Cap1, Sult4a1, B830032F12, 2810037O22Rik, Rcan2, Nat8l, 2900054C01Rik, Gh, Spock2, Pcsk1n, Kif1b, Nfix, Hnrnpa3, Oip5os1, Celf4, Cox7a2, Cct5, 2900097C17RIK, Clstn1, Hpcal4, Chn1, Arhgef12, Tulp4,
Rnf145, Mapre2, Rnf187, Celf2, Tmem50b, Atp1b1, Tcl1b3, Cox6b1, Napb, Ttr, BC052688, Slc12a5, D430019H16Rik, 1110018F16Rik, Scd2, Tceal3, Pantr1, Fbxw7, Git1, Bsg, Gm8894, Pde2a, Wdr13, Atp1a2, Purb,
Chgb, A830039N20Rik, Ndrg2, Gabrb1, Lgi1, Pdcd4, Phlpp1, Stmn2, Nefm, Slc1a2, Gabra1, Nsf, A730034C02, Rab15, Hsp90b1, Stmn4, Hspd1, Rpn1, Adcy2, Snap25, Apc, Sec14l1, Tsc22d3, Tspan2, Fa2h,
Eif2s3x, Sv2b, Prrc2b, Iqsec3, Vxn, Scg5, Prkcb, Bmerb1, Gm10709, Ank2, U2af2, Rpl26, Rap1gap2, Adcy1, Dgkh, Itpr1, Uba52, B230337E12Rik, Arnt2, Dnajc7, Astn1, Sorl1, Hsp90aa1, Fbxl16, GM19558,
Slc2a1, Scamp1, Slc25a18, Hbb-b1, Rps14, Rgs7bp, Dzank1, Prkar1b, Sst, Rpl4, Gm16374, Cst3, Myh10, Gpm6b, Ndufs2, Igfbp2, Srsf5, Prickle2, Gas5, Ctnnd2, Caln1, Pabpn1, Hsph1, Ndrg3, Pacsin2,
Kif5a, Mbp, Plp1, Sdha, Ctnnb1, Negr1, Ubb-ps, Enpp5, Daam1, Isca1, Cplx1, Basp1, Tspan3, Lynx1, Cbx6, Syt11, Nfe2l1, Fam107a, Coxfa4, Adgrl1, Slc6a1, Copg2os2, Tspan7, Vsnl1, Snurf,
Serinc1, Pgam1, Slc24a2, Myo5a, Ndufa2, Rbfox1, Atp5mc1, Meg3, Ptprz1, Mapk1, Pgm2l1, Ahcyl1, Scn4b, Pak1, Sipa1l3, Sipa1l1
